Organism: Homo sapiens
Source: Harmonizome dataset LINCS L1000 CMAP CRISPR Knockout Consensus Signatures
Set type: gene perturbation
Association: gene-gene associations by differential expression of gene A following perturbation of gene B
Measurement: gene expression by L1000 assay

Increased expression (250):
RNF167, TACSTD2, PLAAT3, ADAMTS1, SLPI, ASS1, TFPI2, DEFB1, CDKN1A, LCN2, CITED2, HSPA1A, SCGB2A1, RPS27L, MNAT1, SH3YL1, KRT7, SNHG32, CRYAB, SLC18A1, IPO13, KRT23, BTF3P11, KLK10, CLEC11A,
ANXA3, KLK6, FLRT3, MS4A3, MSLN, CFB, TRIB2, PPP1R15A, CDH6, ELANE, SERPINB2, VAMP8, MUC16, CYBA, FOLR1, CALB1, EMX2, HSPA2, GPRC5A, CA12, H2BC5, BAMBI, G0S2, CXCL8, CHAC1,
RND3, MAL, SLC39A8, HTRA1, PAPSS2, SEMA3B, SMAD6, PODXL, AMOTL2, TFRC, BST2, YPEL5, LYPD1, NSA2, DDIT3, WFDC2, LXN, ZNF91, THBS2, ATP6V1B1, KDM5D, WWC1, PLIN2, CLIC5, EIF1AY,
ZBED2, SEL1L3, MMP1, SERPINB1, GYPC, ANXA1, RPS6KA2, RIPK2, CDV3, CD55, GALNT3, TSPAN12, CA2, ITM2C, UGCG, CLDN7, ARMCX1, TGM2, DEPTOR, BMP7, RBM34, AMIGO2, PITX3, BHLHE41, CHST11,
STXBP2, WT1, MME, ARHGEF3, RFTN1, KDM5A, CUTA, MMP7, MT1F, PRRG1, MFAP3L, CTSG, CST1, HSPA8, CTSD, CXCL1, NEU1, ESR1, CLDN10, ERBB3, LAMP3, MID1IP1, LMO2, PCLAF, DNAJB9,
ADAM10, ATP6V1G1, NVL, IRS2, AMH, IDI1, PLAAT4, LAMP5, STC2, KIAA0040, PLK2, SELENOT, RPS26, SULT1C2, ERP29, NPAS2, EPCAM, VEGFA, MT2A, KLK8, S100A11, TRIM22, MYH10, RGCC, ZNF93,
AZU1, SCNN1A, LOC105375355, SLC1A1, PSMB8, MRPL33, RAB8B, CDR2L, RNASE2, GALNT14, RRAGD, TES, KLK7, S100A8, ATF3, BBLN, RAB21, KAZN, SIX1, HTR2B, ATP5MC2, PTK2B, BIK, PDZK1, S100A12,
HBD, HSPB8, MRPS16, ASRGL1, TFAP2C, DOK5, TNNT1, PFDN5, QPRT, OXTR, SPR, DNAJC7, ALOX5, UCP2, ECHDC3, TMPRSS4, SOX4, PSAP, DAAM1, ALOX15B, TRAPPC6A, C7, BBOX1, CD37, EDEM1,
RNASE3, COX7A2L, GPC4, ZYX, HCFC1R1, KLHL24, FIS1, TGFA, SPRY4, EIF5, NMRK1, PMAIP1, TPM4, LZTS3, BEX4, IFI6, ARHGAP29, TIAL1, GFRA1, LARP6, SPINT1, BICD1, RSL1D1, GRAMD2B, COG7,
EFHD1, HSPA5, KRT8, SCG5, WIPI1, FGF18, UQCRH, TMEM100, SERPINA5, DDX11, PXDN, MMADHC, EAF2, SLC38A6, MYRF, NPM1, PRR13, NOX4, KCNK1, RPL36AL, ID4, INPP4B, GPSM3, ISCU, KRT19

Decreased expression (249):
NFATC3, AKR1B10, IKZF1, SMC1A, AKR1C2, A2M, AKR1C1, MAGEA3, FGFR3, AKR1C3, SRC, GPX2, RPS4Y1, TMEM14A, DMD, SFN, GSTA4, SERPINF1, CHKB, SIRT3, SELENBP1, AGR2, SNX7, TMEM158, GCLC,
PRKDC, PRAME, DPYSL3, C1QA, SELENOP, HS2ST1, HPGD, STEAP1, ASPH, AHSG, GLS, MXRA7, SMARCA1, LMO3, PLS3, EPAS1, UAP1, KRT5, UBE2E3, GSTA1, FABP1, SPOCK1, ATP8A1, PCP4, KRT15,
FOCAD, ACACA, SLC6A8, F3, DLK1, SLC16A1, RTN1, CLCA1, NUDT11, IGFBP1, PRDX4, SIK1, PFN2, SDC2, ABCD3, ITIH2, SPRR1B, CD163, AFP, APOB, AKAP7, SRPX, GZMB, KIF1B, PKP1,
MAN1A1, CPS1, ARHGEF40, CD99, MFAP2, ADGRE1, CYFIP1, LRRN3, IL2RB, TXNIP, LRRC40, VSNL1, IGSF3, HOPX, COL5A1, DDHD2, SUN1, C1QB, APOA2, DSP, COL15A1, POSTN, PSRC1, TGFBI, MDFIC,
CBX1, CHEK2, APOH, PRF1, AKAP13, PCOLCE, PMP22, RRAGA, ETFB, CCR1, BSG, ABHD2, KLF10, MKNK1, CXCL14, MERTK, AURKB, KRT20, NLRP2, NTRK2, COL1A2, KRT1, SLIT2, CPQ, IGF2BP3,
SMCHD1, MAEA, LANCL1, ELK3, MYBPC1, IL11RA, PDGFD, IL13RA2, CES1, SEC23A, ALDH1A1, CCL8, NCOA2, RANBP1, TPM2, MAGEA12, CD320, LRBA, COL3A1, SELENOF, TM2D3, ARB2A, STX1A, CEACAM6, ADGRA3,
EFR3A, FSTL1, ADORA2B, HMGCS2, KCNMB1, TMEM168, CD8A, PLPP1, NELL2, UGT2B17, SLC39A14, CAV1, DHRS11, SERPINB3, PLA2G2A, GARS1, CALML3, GRK3, BCOR, MARCKS, SYNM, UBE2L3, SLC23A2, SPINK5, CHP1,
SFTPB, COL4A5, PAFAH1B1, EGR2, BTBD3, SCGB1A1, FMO5, P2RY14, CAMKK2, TTR, TMEM131, GPR171, BCHE, AKR7A2, OGFOD3, DCXR, VPS72, TNKS, EIF1AX, MAP2K6, C1S, COL4A6, DSC2, CEACAM5, UGT2B15,
ALG13, OLFML2B, PGD, IFT74, PKIA, RAB11A, NDFIP1, DIXDC1, CYP26B1, GGA1, TYRP1, C2CD5, DEFA5, CERK, CDO1, ST7, TBCD, PPP4R1, PRRX1, COMP, APLP2, EHBP1, DPYD, GLG1, XPO7,
KRT6A, CBR3, UBA2, FBLN1, MAOA, FXYD1, AP2A2, RBM3, PON3, FMO2, ACTG2, ACSL5, ACKR3, AGTR1, XRCC6, HDAC3, ANPEP, DUOX2, MB, MCTP2, PIP, PRKD3, SLC35G2, SPARCL1

Set: DDR2
discoidin domain receptor tyrosine kinase 2. Receptor tyrosine kinases (RTKs) play a key role in the communication of cells with their microenvironment. These molecules are involved in the regulation of cell growth, differentiation, and metabolism. In several cases the biochemical mechanism by which RTKs transduce signals across the membrane has been shown to be ligand induced receptor oligomerization and subsequent intracellular phosphorylation. This autophosphorylation leads to phosphorylation of cytosolic targets as well as association with other molecules, which are involved in pleiotropic effects of signal transduction. RTKs have a tripartite structure with extracellular, transmembrane, and cytoplasmic regions. This gene encodes a member of a novel subclass of RTKs and contains a distinct extracellular region encompassing a factor VIII-like domain. Alternative splicing in the 5' UTR results in multiple transcript variants encoding the same protein. [provided by RefSeq, Jul 2008] (NCBI Entrez Gene Database, 4921)
Link: https://ncbi.nlm.nih.gov/gene/4921
